A549 RESMINOSTAT 1ΜM 24H
Homo sapiens, Enrichr library Sciplex Drug Perturbation Signatures 2025

Set type: genes differentially expressed after treatment with a drug or compound
Resource: https://jaspar.elixir.no/

Up-regulated or higher (499):
THOC2, RPL27, TACC1, OST4, GRB2, IREB2, CALU, ANKH, RHOQ, MLXIP, FTH1, ATP6AP1, SNF8, ITGA5, NAP1L1, RBMS1, ATP1B1, MBOAT7, SFMBT2, ARL4C, EPS8, TMTC3, SEC11A, S100A10, CEMIP2,
RPS17, TAGLN2, SLC38A1, COPA, CDC42BPA, SSR1, MKNK1, S100A6, CKAP4, RDX, HPGD, IQGAP2, KIRREL3, MTUS1, PDIA6, PRRC2C, PDZD8, TUT7, ADAM23, UBE2D3, ACOT7, RORA, RPS5, PHF14, UIMC1,
CDIN1, GPR108, MSN, BBX, BAZ2A, P4HB, GALNT6, FLNA, RPL7A, SNX29, TIMMDC1, TOMM70, H3-3B, NOL10, CSTPP1, SBF2, FOXO1, SCFD2, CDH17, ACTN1, LRP10, AKR1C2, NPTXR, ARHGAP12, SFTPA2,
ZDHHC9, CHD4, NFE2L1, EEF2, UHRF2, CLMN, IL6ST, COXFA4, TMEM214, NCKAP1, LTBP1, PRPSAP2, KIZ, SNRPD3, NIBAN2, RPL18, LIMCH1, ATP13A3, NRG1, MYORG, RPL6, CALM1, DHRS7, ABI2, OSBPL10,
AUTS2, FAF1, ATL3, NR6A1, ELP4, SLC20A1, KRT8, TUBA1A, UQCR11, POLR2L, UGCG, RPL29, SLC16A3, ZBTB38, CHST11, APLP1, NQO1, USP22, CXCL5, BBLN, MUSK, INPP4B, FOXP1, GNAS, CCNI,
GNS, AKR1B10, TTLL7, CLIC4, ATP5MC1, ATP2B1, RAB29, AHNAK2, FERMT2, CD151, ITPRID2, SLC39A6, RPS2, PPFIBP1, WWC1, RALA, PSMA1, KCNH8, DDX3X, MLEC, ERLEC1, ADNP, NRIP1, UBL4A, DCBLD2,
IGFBP4, PDLIM5, COX6B1, STC1, MACROD2, ITM2B, MKLN1, HTATIP2, RAP1GDS1, TM9SF3, DIAPH1, ZMPSTE24, CLPTM1, ADGRL2, SLC1A5, HS2ST1, SAMD12, ITGB1, MEGF8, LACTB2, GCNT3, RPS6KA3, CNNM1, PRXL2A, PTGS2,
HIP1, RNF167, ARHGAP18, DNM3, NEDD9, DENND5B, ITGAV, AP2S1, RPS19, SLC39A14, FAM120C, SMYD3, CAP1, HIF1A, ERC2, GALNT1, PGRMC1, SKP1, RTN4, NPTN, MSH6, VOPP1, OSBPL8, ZMYND8, CTSB,
GDE1, TMSB10, PSMD1, RBMS2, RABGAP1L, ITGB4, TNS4, SRBD1, KANK1, CUX1, FMN1, RBM20, COASY, EIF3H, NFIA, RPLP0, RACK1, SEC24D, ZKSCAN1, THSD4, JARID2, CLIP2, CLU, RAD9A, GPCPD1,
UCP2, BCL2L1, IGF2R, CCT2, RHOF, GPHN, SLC25A3, AKR1C3, MAP3K1, ADAM10, TGFB1, TMEM245, PAQR5, ACTN4, TAX1BP1, KRT7, KTN1, RAB11FIP1, ZNF281, FGG, RPL37A, WAC, RPLP1, MYL6, FMNL2,
HSPA4, PLCB4, PRKD2, TMED10, BDNF, ERBIN, TOB1, MYLK, RPL23, GSTP1, UBE2E2, AKR1B1, PLIN3, PRAG1, STT3B, UBLCP1, ABTB3, PCYOX1, RERE, UBB, CDC73, GALNT10, AKT3, RAD17, PPM1A,
MYCBP2, DOCK3, PPP3CA, CRTAP, IGSF3, OAZ1, RPS6, ROCK2, USO1, PIGM, ECE1, RNF220, FBN2, FEZ2, PXDN, GOLGA2, CTNNA3, NF1, RPL7, JAZF1, ACSL4, NHS, CUL4B, GATAD1, ALDH9A1,
FAM13B, SSR2, CD44, PLXNB2, FAM222B, SLC2A6, ADAR, SLIT3, DSG2, PON2, POTEF, TMBIM6, RPL3, ENOX1, RPS9, COL5A2, ITGA2, RTN4RL2, INVS, ITGA3, HSPA5, TMSB4X, SQLE, SSR3, EMC3,
LTBP4, EXOC5, F2R, KRT19, CCDC80, EHBP1, SLC12A2, DKK1, RNF43, EXTL3, FADS2, AP3D1, SRRM2, BMP4, PNKD, CAV1, DOCK5, RAB3B, ARHGAP29, VCL, PEG10, IPO9, CEACAM6, TGOLN2, HOOK3,
GRINA, CDC50A, CNN2, TANC2, CHPF, PTBP3, CAND1, BACE2, MEIS2, AKAP6, AKR1C1, CST3, HDAC9, PDK4, RPL31, DHCR7, USP47, SLC35F3, CYP24A1, KDELR1, ARID5B, AAK1, PGRMC2, HM13, AIFM1,
FAT1, APMAP, SLC35F6, PLA2G4A, NTN4, GINM1, DOCK4, TRIM2, SYT1, ATXN2, YIF1B, SERPINE1, ABHD12, ELOVL1, LUZP1, BSG, APTX, NCALD, AP2M1, HACD3, EEA1, CLSTN1, BICDL1, LMAN1, RIMS2,
PTMA, CTSD, FNDC3B, LAMC1, APLP2, TIMP2, TPI1, RPS18, GPX2, LAMA5, TRUB2, ERGIC2, ANO6, ACTG1, BMP2K, TMEM106B, PRSS3, TSPAN14, PPP1CA, CPM, PRPF40A, PITRM1, METAP2, EGFR, PCCA,
PRDX5, SLC25A1, MYO1D, TMED9, METTL15, PCSK1N, MYO1E, RAB31, PKM, ELF3, KRT18, ATP6AP2, MAML3, PNPLA6, TRAM1, SSR4, GPRC5A, FLNB, RPL4, MTDH, ADAM9, CADM1, HIVEP3, SLMAP, PDCD6IP,
MARCKS, SARAF, SMC3, PCED1B, PACS1, FAM234A, PRSS23, TGM2, CANX, ABHD2, SOS1, FRMD5, GGCX, RBCK1, TSC1, TGFBR3, TNFSF15, ATP2A2, SLC25A24, CLDN2, ZNF566, C2CD5, CYB5B, TIA1, MAP1B,
TFPI2, KRCC1, CXXC5, DNAJC1, CLCN3, AGR2, STAU2, POMGNT1, CALR, ADGRG6, PHACTR2, RPL13A, NRP2, DNAJC22, DST, PLOD2, CHGB, PALLD, SCD, COX7B, BLVRB, ATP5F1C, PHF3, LRPAP1

Down-regulated or lower (500):
ZFAND6, RFWD3, GCLM, FBXO17, KHDC4, KHSRP, AVL9, ZNF644, CENPP, PTCD3, PROCR, CYRIB, TC2N, GOLM2, MYO9A, FANCL, PRRC2B, ATOSA, GAPDH, CDK19, UBE2K, PKP4, FTL, NEK9, VIM,
BPTF, GPRIN3, ERRFI1, ACACA, PRKDC, SH3PXD2A, RAB1A, ABCC4, ABCC1, DNPEP, MTFMT, RHPN2, GLIS3, MYO10, SP3, PRIM2, TOP6BL, KRT81, TEAD1, RBFOX2, MGST1, EFNA5, IARS1, XPO1, OSBPL3,
MAP4, FAM13A, SMARCC1, PKN2, ZFAND3, ARID2, TOP2B, UBE3C, ARHGAP17, ATE1, TBCA, ZNF532, PAWR, JMJD1C, BMPR1B, FARP2, ABCC2, FAM133B, ARL15, MTA3, IGSF11, DIS3L, RUFY1, KANSL1, ZBTB20,
NCAPD2, ZNF146, PREPL, SYNCRIP, LRIF1, TUBGCP5, TCF25, GLYR1, NFIB, SSH2, USP36, CAMK2D, TRA2A, MON2, ATXN3, SPPL2A, AGAP1, PTPRM, DBF4B, INF2, INPP4A, ATM, LRP1B, RBPMS, MBTPS1,
ATRX, UBXN4, PTGR1, STAT3, SMC5, NRP1, CPLX2, LIN9, FAM107B, MKI67, SNX8, SRC, ALG8, VKORC1L1, RPTOR, MAPK8, TLN1, TNFRSF10B, DGKD, GCFC2, SCAF11, RRAS2, PITPNA, TRA2B, DNA2,
CMSS1, RAD18, THADA, CACNA1D, PIR, EYA4, SGO2, MPRIP, MDM2, FTO, VEZT, CA12, MLLT10, CP, PCDHB16, TBC1D8, PRPF3, PTBP2, MAP2K4, USP34, DHX9, MED27, FAM168B, PARP4, LARP1,
MAP3K2, PLCH1, SLC39A11, IQCB1, TACC2, WWOX, IGF2BP3, TMEM87A, PRKCE, AGFG1, LGALS12, SEC31A, ZNF638, DNM2, SETD5, ANXA2, CLIP1, KIF5B, FANCA, ADGRE5, CAPRIN1, PTBP1, EEF1D, PDS5A, MSI2,
RBM39, ZZEF1, CSGALNACT1, NAMPT, EDARADD, TBC1D5, ICE1, FAM193A, RBFOX3, CHD8, CDC27, MUC5AC, UBAP2, EBF1, GPATCH8, CREM, PDE4B, LARGE1, MED13L, MYO18A, SPATS2, NCOA1, FN1, CDK12, KPNA2,
RICTOR, PDE4D, RALY, RC3H1, TMOD3, SRPK1, GABPB1, LRCH3, BLTP3B, BAZ2B, UBR5, PHACTR4, BCL9L, GNPDA1, CTBP2, PIP5K1A, AP3B1, UNC13B, ZSWIM6, SYMPK, TFPI, PHGDH, CUEDC1, WDR43, SPDEF,
CSE1L, GPAT3, NR3C1, NUP98, RALGAPA1, NKTR, CENPF, NIPBL, TRAPPC12, CHPT1, LSM14A, ATAD2B, BIRC6, LITAF, GTSE1, SAMD4B, RBM3, GNB1, FUBP3, GALM, NFATC2IP, RSL1D1, TKT, CDC42SE2, DAPK1,
ARMC9, RPL35, CYP20A1, HERC4, PIK3CB, MPHOSPH9, CYFIP1, MORF4L1, CHD6, PPP1R13B, GRAMD1A, PUM2, ACBD6, TUBB, EGLN1, DIP2B, STX8, NECTIN2, GNAQ, PHLPP1, SMG6, STK24, LUC7L3, HNRNPUL1, ZNF148,
IST1, ZBTB7A, ECPAS, FAF2, ATP1B3, CEP192, ITFG2, PTPRK, KYNU, GCN1, PMEPA1, CUL3, HP1BP3, MIS18BP1, TM4SF1, PHC3, KMT2E, SLC25A2, DSTN, VDAC2, GCNT2, PDE8A, ABTB2, LUC7L, ARHGAP5,
LRRC23, RAB10, NCOR1, NHSL1, PLEKHA6, CNTNAP3B, YWHAZ, SRPK2, POC1B, GOLPH3L, HPCAL1, RBM47, METTL16, GGNBP2, SMAD3, TBC1D20, BCAS3, WDFY3, ASPM, NT5C2, EXT1, PPP6R3, DLGAP5, FYCO1, DGKH,
ECHDC1, TOP2A, CNTNAP3, MAP3K20, CFLAR, CDCA2, RHEB, SERPINA2, TTC17, COP1, PLCB1, KAT6A, GULP1, PPP6R2, MPP3, VPS13A, KIF13A, TNPO1, FOXK1, NFE2L2, TXN2, CAPNS1, TTC6, SHANK2, PRPF8,
MAP7, TOM1L1, RBM6, MSH3, KIF23, LRRFIP2, PLEKHA5, LDHB, KLHDC10, CREBBP, RAB28, SIK3, SPAG9, NUFIP2, PCDH9, TBK1, TXNRD1, DNAJC5, TAOK3, DCP1A, CMIP, HDGF, MED13, GMDS, ALG13,
NFAT5, NSD1, MUC5B, UBTF, ASCC3, SRGAP1, ETF1, SKIL, NVL, DHDDS, DNAAF9, URI1, PRKCA, PDE7A, SEC24B, KDM3B, NPLOC4, TANK, CIP2A, ASPH, POLR2A, GNE, PCBD2, ANKS6, PRC1,
GRAMD1B, ASH1L, ALDH3A1, HDAC8, SIPA1L3, RILPL1, MAP3K14, PIGU, RPH3AL, NFX1, FCHSD2, ARFGEF2, PTK2, OPA3, FARS2, USP32, DYNC1H1, TAB2, EIF2AK2, ST6GAL2, SLC7A5, ARHGAP26, GTF3C1, SMCHD1, RNASE12,
SON, SFXN5, CACNA2D1, PDE10A, GLG1, BRCA2, CCDC57, GON4L, GATAD2A, HIPK2, SFPQ, SNX6, SQSTM1, SAE1, TUBA1B, GCLC, PDE3A, COA1, IFT81, BICD1, ACBD3, SLC25A21, KIF1B, LIMD1, ADAM17,
ANP32B, DICER1, UBR1, TCF12, ARHGEF28, GBE1, NCOA2, MLLT3, FRS2, ARHGAP11B, RAPGEF1, ATXN7L1, LGR4, TP53, DNAJC7, TTC7A, AKAP12, SH3D19, RNASE3, YWHAQ, HSPA9, ARHGEF3, TPX2, TRIM28, ASAP1,
RPL19, UBR2, RNF19A, ARID1B, CDC42BPB, IRS2, NUCKS1, PPP2R3C, SND1, MAPKAP1, PRR11, DLG1, BMPR2, ABCC3, RIN2, EPC1, CDKAL1, ASXL1, RNF115, TTC19, KIF4A, PUM1, CCDC138, SPIRE1, NOP58
